Screen: Increased/decreased resistance to virus in C2BBe1, Virus: SARS-CoV-2 (Severe acute respiratory syndrome coronavirus 2) 0.01 MOI
Species: Homo sapiens
Database: BioGRID ORCS
Description: A CRISPR screen was performed that knocked out 288 human host interactors of SARS-CoV-2, the virus that causes COVID-19.|Proviral dependency host factors showed decreased SARS-CoV-2 infectivity, including the positive control human ACE2 which is the main host receptor for the virus.|Antiviral host factors with restrictive activity showed increased SARS-CoV-2 infectivity.
Cells: C2BBe1 (Colonic Adenocarcinoma Cell Line)
Setup: Virus Exposure, 6 Passages, Virus: SARS-CoV-2 (Severe acute respiratory syndrome coronavirus 2) 0.01 MOI
Phenotype: response to virus
Library: CRISPR SARS-CoV-2 interactor library (Gordon 2020) (CRISPRn, knockout, Cas9)
Format: Pool, positive and negative selection
Genes scored: 288
Analysis: RNAither
Hit criterion: Score.1 (Z-score) < -2.0 OR Score.1 (Z-score) > 2.0
Study: Gordon DE (2020), PMID 33060197

Hits (45):
- CYB5B (cytochrome b5 type B): Z-score 5.39
- CENPF (centromere protein F): Z-score 4.3
- RHOA (ras homolog family member A): Z-score 2.52
- FAM162A (family with sequence similarity 162 member A): Z-score 2.33
- NHERF1 (NHERF family PDZ scaffold protein 1): Z-score -2.2
- RAB2A (RAB2A, member RAS oncogene family): Z-score -2.3
- DPH5 (diphthamide biosynthesis 5): Z-score -2.33
- PTGES2 (prostaglandin E synthase 2): Z-score -2.33
- MIPOL1 (mirror-image polydactyly 1): Z-score -2.37
- GOLGA2 (golgin A2): Z-score -2.44
- SAAL1 (serum amyloid A like 1): Z-score -2.49
- ECSIT (ECSIT signaling integrator): Z-score -2.55
- DCAKD (dephospho-CoA kinase domain containing): Z-score -2.56
- UBAP2L (ubiquitin associated protein 2 like): Z-score -2.63
- ZYG11B (zyg-11 family member B, cell cycle regulator): Z-score -2.65
- NDUFAF2 (NADH:ubiquinone oxidoreductase complex assembly factor 2): Z-score -2.68
- ATP6AP1 (ATPase H+ transporting accessory protein 1): Z-score -2.75
- SIGMAR1 (sigma receptor chaperone 1): Z-score -2.76
- TOR1AIP1 (torsin 1A interacting protein 1): Z-score -2.82
- FASTKD5 (FASTK mitochondrial RNA regulator 5): Z-score -2.94
- NUP62 (nucleoporin 62): Z-score -3.18
- MAT2B (methionine adenosyltransferase 2 non-catalytic beta subunit): Z-score -3.2
- NGDN (neuroguidin): Z-score -3.32
- PCNT (pericentrin): Z-score -3.33
- POLA1 (DNA polymerase alpha 1, catalytic subunit): Z-score -3.54
- PIGO (phosphatidylinositol glycan anchor biosynthesis class O): Z-score -3.79
- ZC3H18 (zinc finger CCCH-type containing 18): Z-score -4.01
- SIRT5 (sirtuin 5): Z-score -4.09
- TOMM70 (translocase of outer mitochondrial membrane 70): Z-score -4.28
- ELOB (elongin B): Z-score -4.54
- MRPS27 (mitochondrial ribosomal protein S27): Z-score -4.99
- MRPS5 (mitochondrial ribosomal protein S5): Z-score -5.31
- DNMT1 (DNA methyltransferase 1): Z-score -5.38
- MOGS (mannosyl-oligosaccharide glucosidase): Z-score -5.52
- MRPS2 (mitochondrial ribosomal protein S2): Z-score -6.41
- NDUFB9 (NADH:ubiquinone oxidoreductase subunit B9): Z-score -6.66
- SEPSECS (Sep (O-phosphoserine) tRNA:Sec (selenocysteine) tRNA synthase): Z-score -6.89
- ERGIC1 (endoplasmic reticulum-golgi intermediate compartment 1): Z-score -7.13
- TRIM59 (tripartite motif containing 59): Z-score -7.98
- PPT1 (palmitoyl-protein thioesterase 1): Z-score -8.03
- RAB1A (RAB1A, member RAS oncogene family): Z-score -8.71
- MRPS25 (mitochondrial ribosomal protein S25): Z-score -9.08
- VPS11 (VPS11 core subunit of CORVET and HOPS complexes): Z-score -12.2
- ACE2 (angiotensin converting enzyme 2): Z-score -14.1
- EMC1 (ER membrane protein complex subunit 1): Z-score -17.2
